Perturbed factor: CHCHD3 (DataSet_04_067)
Species: Homo sapiens
Database: KnockTF
Method: differential expression after knockdown or knockout of a transcription factor or cofactor; direction is not given

Most changed genes, in the source's order (500):
KNDC1, DLEC1, DKK3, ABI3BP, TMOD4, GNAO1, DOK7, RASGRP2, UGT2A1, PDE6C, MYH15, LOC100288570, ITGAM, SLC6A3, WNT5B, GSDMA, RFPL3S, NFATC1, PRSS12, GGN, HLA-DOA, SIDT1, GPR61, SPMIP6, CCDC136,
SACK1E, CD101, ZNF385D, TMEM125, CCL27, IL2RB, TMPRSS11B, FXYD7, SFMBT2, PSG7, SPIB, EIF4EBP3, ACTL8, FFAR2, FOLR3, CPEB1, PODNL1, CYTH4, CYP26B1, PRUNE2, CD160, DOCK2, ENHO, EPHB3, DLX5,
ANO4, HSPB6, MSTN, MOBP, COX4I2, EFHB, MUC1, LDHB, NID2, SLC8A2, MUC6, TNFRSF6B, CNTN1, ULK2, GHR, HSPA12B, RSPH10B, PTGER4, KCNJ5-AS1, HLA-G, TMEM200C, CITED1, LRAT, DSG1, DCHS2,
NCAM1, ADORA1, KCNK7, SLC17A8, OR2J3, LOC388242, GPM6B, KCNH4, DGKH, PHACTR1, NPR3, SYCP3, FGD2, DPYS, TM4SF18, LRIT3, PCDHA11, SEPTIN5, FBXO15, KRTAP5-2, ETV7, PLCB2, MCTP1, THRSP, LRTM2,
TNFRSF4, CASQ1, ACTG2, RAB34, FKBP6, FLRT1, NAV1, GUCY1A2, C1QL3, SNX31, CSMD1, OR7D2, S1PR3, PCDHGC5, LCE1E, ARHGEF10, RAB33A, MEFV, HLA-DQB1, TSSK4, PACRG, CYTIP, ATP13A4, PARP8, PURG,
CATSPER1, CEND1, ACE, CLEC4M, DNAH3, TMOD2, OAZ3, TM4SF19, PDE2A, RPPH1, KRTAP2-2, CC2D2B, OAS2, LIMS3, BLNK, FAM149A, CHRNB4, BCL11A, SH3BP5, HEY2, MMP7, HTR7, INA, CCDC144BP, CLSTN2,
SIGLEC11, LMX1A, CDK5R2, ABCA13, HBG2, DACT3, PCDHAC2, ZFP91-CNTF, ZNF578, C1QTNF5, SCARNA13, FANK1, ATP6V0A4, VCX3A, SLC22A13, EPHB6, PPIL6, ADAM2, CPXM2, B3GNT5, OR51B4, DOCK8-AS1, LINC02875, HBA1, FABP6,
LYZL2, LRRIQ1, DPYSL5, SERPINA12, LSAMP, HEATR4, LOC344967, CEBPE, CHRNA4, GJA9, CCDC74B, FADS6, HCLS1, LILRB3, PCNX2, SLC16A12, CYS1, CIITA, CD44, RBP2, NTS, ATP2A3, FUZ, MAP2, ZFHX4,
ESR1, MYH1, PLCD4, PRG4, ARAP3, HOXC13, RGS13, PIWIL4, DOCK10, NXF3, SCN2B, CCDC3, SLC16A14, GABRG1, GRM2, MFSD2A, USP50, NCKAP5, TMEM151B, SLC35F3, CALHM1, HOXC6, KLRC2, RPSAP52, ANKRD20A1,
EPSTI1, CYP2C8, UGT2B15, TINAG, ZP3, LPAL2, PDK4, ALDH3A1, SLIT2, RGR, RADIL, KRT12, GSTT2, CSF1R, KCNQ1, GRAMD1B, GNAT2, CMPK2, ECHDC3, AMOTL1, RRH, KCNQ5, TYRP1, PYY, GRIP1,
TPSAB1, CD70, PTF1A, ALG1L1P, PSG4, MATN2, FOXD4L1, VIM, ADAM28, MYH7, OVOL2, ADCY4, FGF2, DYNC1I1, LHFPL5, FLJ16779, CSF3, ODAD1, TSPO2, KCNH6, TNF, WNT8A, PGAM2, DISP3, DRC2,
CCL25, SLC45A1, P2RY6, ATOH7, CXCR2, SOX2, NKAIN2, TMEM40, TBX4, TEKT5, CLEC3B, C9orf152, TMC5, BHLHE41, STX19, ZNF534, RAET1G, TPPP3, TSGA10IP, GJB2, RYR1, ADH1B, DYNC2H1, CLEC18A, TBXA2R,
CLDN3, RBM11, ADH1A, CACNA1G, GABRA3, MCOLN3, MGLL, MEF2C, PAPLN, HRH3, WFDC2, VSIG1, SLC1A1, IL10RA, GPR63, TNN, BEST3, ASPHD2, COL5A1, ENAM, CCN3, ITGB7, ABCC12, FNDC7, HMCN1,
DOCK11, ATP6V0D2, MKX, PLCL2, GOLGA7B, PTGER1, IFI16, EML5, TTC16, IL7R, MYO7B, KCND3, CSPG4, CBY2, PCSK1, SH2D4B, SSC5D, LINC02908, PRKG1, H1-6, ZNF470, ARC, OR2H1, PNMA2, RTN1,
KCNF1, SAMD13, MED12L, FAM66C, MUC12, UGT1A6, SRPX, EFHD1, TLR4, C4orf36, ZDHHC15, WNT6, HES2, CFAP251, RGS17, FA2H, DLGAP3, CALHM2, PRKG2, ZNF843, MSMP, KRTAP5-9, TRPM6, TLCD3B, CTRB1,
UCA1, IL15RA, TMEM232, CCL26, GLYATL1, FBP1, ERC2, IYD, IGSF9B, GALNT12, PAX3, CHODL, COL6A3, DNAAF8, FOXD4L5, GPR162, HAO2, PRKCH, RPL13AP20, CAPN9, NTN5, HABP2, BEND6, C14orf39, MYBPC1,
HSPA2, BCL2L10, ARID3C, PKHD1L1, KLHL32, RFTN1, MYO3B, ESRP1, PTPN5, ADAM23, HOXD10, LBP, EPHB2, UGT2B28, GRIK4, PRDM8, ZFYVE28, CCDC116, KIF26B, PIGR, MAMDC2, UGT8, HRH1, MDS2, PYY2,
DOC2A, CAMKV, CHCHD3, TCF24, VANGL2, ZNF257, SLC22A16, IRF6, FAM186B, TMEM132B, PSG11, FCGR2A, TNNT3, RFPL4A, PAG1, NBPF15, SPEG, FXYD1, CAMK2A, RND2, RASAL1, NME5, OTOF, KIF6, CD300C,
RMST, LOC613038, SLC7A5P1, ANKRD44, SLC4A9, FCRLA, GCGR, RASL12, LGR6, ADAMTS9, LY6G6C, ANKRD34A, CCDC13, ADAMTS17, AQP9, TTTY10, PTPRN, CLUL1, ARHGAP22, PCDHGB5, PLAU, TMEM190, C22orf23, TTC41P, PDGFD,
GPC5, MITF, PRDM12, DDX11L9, TRIB2, ATP1B2, PTGES, PKIA, DNAJB13, FOXP2, SRI, VWA3A, SYT13, SATB1, KLHDC7B, DBIL5P, SNAI2, CLIC2, DNAAF11, KEL, HSD17B13, HS6ST2, MIA, TG, POU2F2
